Set: A549 SL-327 1ΜM 24H
Species: Homo sapiens
Database: Enrichr library Sciplex Drug Perturbation Signatures 2025
Set type: genes differentially expressed after treatment with a drug or compound
Resource: https://jaspar.elixir.no/

Up-regulated or higher (498):
PUM3, RAB10, TPD52L1, HSPBP1, PPP2R5A, BAZ2A, RUNX1, CLPX, SREBF2, CDK5RAP2, CCDC6, PRRC2B, ZNF609, EXT1, MPHOSPH9, KIAA1958, CPNE4, ZKSCAN1, TULP4, PAFAH1B2, SLC25A17, HEATR5A, PLEKHB2, UFD1, CAMKMT,
SYNRG, EYA4, SNX4, TCTN3, EXOC4, PLPP1, LIMK1, POLR3E, SAP130, KAT6A, DNAAF9, NUSAP1, AAMP, MAML3, NEDD4L, TXNRD1, PIP5K1A, PDE3A, CPLANE1, SSR4, CMTM4, SYNE2, AGPAT3, EZR, HAVCR1,
SCMH1, MECP2, CCT3, NPEPPS, SH2D4A, PLCD3, ZNF48, MBNL1, ZNF3, MCFD2, RBM47, DSTN, P3H4, CNNM1, PHACTR4, ST3GAL3, TMEM135, TM9SF4, NAMPT, NDC1, LAMP1, ARHGAP42, TSC2, HP1BP3, YIPF4,
XPO1, DDX42, TRIO, ABHD2, HMOX2, INVS, ECD, SH3KBP1, BTBD7, PLS3, MBD4, OPHN1, S100A6, MICU1, SYT1, ALG8, EEIG1, DPYD, MTCH2, PARD6B, DPEP2, IGF2BP3, PRPSAP1, TNPO3, ATP9B,
GAPDH, POTEF, KIF21A, ASXL2, VPS13D, ITGB3BP, KEAP1, SPIDR, NQO1, CENPB, UCHL1, MRTFB, ZFAND5, ADAR, ABCC2, ODR4, FBXO17, MAST4, KDM2A, PTGR1, ADAM9, MYO1E, CLIP1, S100A10, NCKAP1,
FBXW11, SUMO2, DTX2, CAPN2, BAZ1B, IL6ST, SLC5A11, AGFG2, BRMS1L, WNK1, SACS, NDUFAB1, CENPE, ATP6V1H, CACNA2D1, CTSS, GPR135, CYRIB, SIRT2, RALGPS2, RPL37A, EFNA5, FRK, EIF2AK4, LPIN1,
GRIN2B, BLTP3B, TMEM94, JMJD1C, DOCK5, NRCAM, MYO5A, XRN1, ATP6V0E1, CARMIL1, PPP3CA, STX2, MEGF9, TNRC18, HSPB1, AKR1B1, PPP1R8, AGFG1, AHI1, MIS18BP1, PHACTR2, PRKCI, CBX5, UBE2G1, UBE2G2,
ANKFY1, NFE2L2, LRP6, NDUFA13, RAD18, SHTN1, PHGDH, DGKG, EIF1, S100A11, PIEZO1, HDAC1, APPBP2, PCSK5, ZNF652, NUP155, DDX51, PITPNA, PRKD2, ETF1, RBMS1, GIGYF2, TAOK1, NUBP2, LDLRAD3,
ANKS1B, ABLIM1, PTPRJ, ANXA1, MYH10, MAVS, SIK3, RHBDF2, TSPAN3, NDUFS8, AKR1C1, CNTN1, PRKAR1B, PFN1, DDX5, RACGAP1, RETREG3, RBBP8, ZNF236, UBAP2L, ZNF839, RPS6KC1, MBOAT1, LPP, ANKRD26,
MMS22L, TUBGCP2, HSD17B14, SCAPER, BPTF, NUP93, STXBP4, BEX3, XPO5, FGD6, EXOC6B, SIPA1L3, CLEC16A, VPS13A, DAPK1, MGST1, DPYSL2, ZNF780B, ZFHX4, BICDL1, CENPP, SPC25, ANXA2, TTLL10, GOT2,
ACTR1A, TTL, CDIN1, PRDX1, MYOF, ATP1B1, ASCC1, CHORDC1, STK38, AHNAK, AFF1, CLIP2, CAMK2D, UNC45A, LRRC1, TLN1, MON2, EVL, PIP4K2B, SQLE, SERPINE1, NUP88, KRT18, PPM1H, VMP1,
ZGRF1, KDM2B, TOGARAM1, IDH1, TCEA1, UBC, NAA25, BASP1, SPATS2, KHSRP, ACBD6, RBMS2, LMBR1, IGF2BP1, MAX, GNB1, CBFA2T2, MRPS5, CORO2A, ELL2, ABTB3, GLS2, AKAP12, PIK3C2A, POLR2J3,
OSGIN2, PLEKHG3, DARS1, HNRNPK, ULK4, TUBD1, AP2M1, DCLK2, PHTF2, ABCC1, ZNF680, KIF23, TMTC3, HMGCS1, STXBP1, GFOD1, ENO1, BCAS1, PIGQ, ATAD2, TACC1, TRIP10, ANKS1A, VGLL4, CLOCK,
NFAT5, IL10RB, PPP2R2D, MYLK, TMEM120B, COL4A5, LOC112694756, DOCK4, RPL3, GPRIN3, KRT8, TPX2, SDK1, KDM3B, MB21D2, CAVIN1, MAPK9, ZNF207, ADNP, IPMK, MACF1, HDLBP, ADGRE5, ACOX1, PRPF40B,
GPC6, BLVRB, LITAF, CCT2, COG5, SRSF4, PRKCE, AGAP1, HUWE1, COP1, MARK3, CASD1, MAP7, BMPR1B, KSR1, USP3, ARPC2, SMAD3, ARHGAP18, TBC1D4, MAP3K1, SORT1, RNF169, AMIGO2, MLXIP,
KYNU, BMP6, S100A4, FANCA, JAK1, EIF2AK2, HERC4, NFATC3, CTSD, DOCK1, SLC35F6, SMG6, COX4I1, DIP2C, ARHGAP35, FMN1, SRGAP2, ITCH, RPL35, VCF1, TAOK3, MLKL, IKBIP, DLG1, CST3,
PACS1, PDE4B, RSRC1, EGFR, VEZT, PUM1, CNOT1, TTC7A, WAPL, SAMD1, CKAP4, TPM4, VTI1A, TAPBP, MPZL1, OXLD1, ANKRD52, MAML2, EEA1, ATE1, FGFR1, LMNA, AOPEP, PHKA2, HKDC1,
IFFO2, ADAM32, KYAT1, FNIP2, LMNB1, PKM, LARP1B, NR6A1, DPP9, EPS15L1, SAE1, XRCC6, PCGF5, TEAD1, USP9X, EHD2, PIAS1, HECTD4, GNPDA1, FDPS, TRIM26, SOS1, TMSB4X, ANKRD17, ELF3,
PTMS, RAI1, FYCO1, SLC35D2, CFDP1, UGDH, DDX52, RRAS2, RALGAPA1, NPLOC4, NEDD9, SCD, ZNF217, SH2B1, SACK1D, CD81, TMPRSS4, DDX6, SLC9B2, CYP4F3, SLC2A13, RPL32, SLC38A1, TMCC1, STOM,
ZBTB20, ATP2C1, KLHDC10, AKR1B10, EPHX1, RCOR1, ACACA, MUSK, MTHFR, DNM1, PDE7A, MGAT5, KANK1, RPRD2, ACTN4, TBC1D5, ERICH1, APRT, LONP2, MRTFA, OPA3, PAPSS2, CMIP

Down-regulated or lower (499):
ADAM17, KTN1, ATXN10, ERCC6L2, NRG1, DIAPH2, CACNA1D, RAB3B, RPS15, CEACAM6, RNF19A, FOSL1, HNRNPD, NAP1L1, ARHGAP12, PTPN12, OLA1, BCAT2, MAP2K4, RNF145, CANX, NOP56, P4HA1, PRKCA, FUS,
FGG, THSD7A, TAF15, CTBP2, PHF21A, TFRC, PDLIM5, TBL1XR1, PLOD2, MPRIP, SNRPD2, ZNF644, FAM222B, FSTL4, MAN1A2, RICTOR, CCPG1, NCOR2, FBL, NCOR1, SCAMP1, STK4, ZNF280D, PLEC, MAGT1,
EXOC6, SSR1, RPS19, CPNE1, ATOSA, ASAP1, OSBPL1A, MLPH, DNAJC5, ATL2, ANXA4, RAB1A, IQGAP1, SHLD1, MAPK6, SPG21, SKIL, ADGRV1, SLC25A21, RNF34, RPS16, CPLX2, GOLGA4, RPL23, RASAL2,
FHIT, HELLS, ARF4, KMT5B, SUGP2, NUCKS1, EIF2AK1, RPS11, SKAP2, VPS35, ZFR, SENP6, BICC1, PDE8A, SSH1, PAQR5, YWHAE, EIF4G1, MSH3, SIDT1, VCL, HEATR1, COPZ1, CD46, FAM120A,
HSP90AA1, DHX29, MCU, FNDC3B, NFIA, EHBP1, SSR3, FRS2, CNTNAP3, CMTM8, MBTD1, DSG2, CYSTM1, MYADM, PRR14L, HSD17B12, PCNX2, PHLPP1, LARGE1, TJP1, RPL29, CNKSR2, RPS3, PVR, CNTNAP3B,
LIMS1, MUC5AC, RPLP1, PRKCSH, DYRK1A, PAPPA, ITGB1, HNRNPUL1, ZCCHC7, GPCPD1, ALS2, USP32, FTL, RASEF, CCT4, VCAN, UBE2H, DCBLD2, MDM2, UBE3C, BZW2, EEF1D, POLG2, PTPN4, PON2,
KANSL1, NHSL1, GGT1, TBX18, MARCHF6, RRP1B, DNAJC11, FILIP1, COPS3, GRAMD1B, NCEH1, PRPF3, RPS29, ZZZ3, DHX57, RGS17, GOLIM4, SPG11, TNS4, CALR, GFPT1, TFCP2, SLC1A5, TTC28, PSPC1,
AKAP1, LPGAT1, TANC2, ROCK2, ID1, USP36, KMT2C, RPL15, USP25, CSGALNACT1, TNFRSF10B, ASPH, GBE1, DENND4A, PRTG, QRICH1, RANBP17, TPI1, GRB10, STAG2, ARB2A, SPRED2, AGR2, NLN, OSBP,
FNBP4, PBX1, TM9SF3, NCKAP5, AXL, AFF4, TET3, FBXO11, KDM4C, ATF7IP2, RBPMS, ABHD17C, PAPOLA, KDM5B, SVIL, ERC2, PDIA6, KRT7, IER3, TRPM7, ATP2A2, U2SURP, HIP1, TSPAN14, SLC39A11,
WDR43, SPOP, PPP4R3A, MUC5B, LRRK1, GTF2I, VPS13C, HOMER2, RB1CC1, TBCK, EHMT1, LAMB1, BTBD9, ADCY9, STAT6, MYO19, RBM3, PRIM2, ALDH3A1, RPS7, MAGI2, POU2F1, TENM3, BRAF, MGA,
PRKAA1, TM7SF3, FAM177A1, GGNBP2, RBM39, GINM1, PPIB, ZFAND3, PRRC2C, THSD4, KPNA6, ZNF146, ANK3, ELMO1, RPL18, TMEM117, LARP4, PARD3, POGZ, RPH3AL, PLCB4, USP34, ATG7, ARID1A, RPS15A,
MIA2, SFTPA2, TMEM131, PPP6R3, EXT2, ICE2, MBOAT7, CEP170, KIF16B, HSPA5, TTC17, UPF2, YWHAG, PDE4D, KRT81, POM121C, RRBP1, P4HB, BRD10, NPM1, BAIAP2L1, SLC12A2, GPRC5A, TRAPPC9, MORF4L2,
WWOX, USP8, PLEKHA7, IMMP2L, NBAS, ITGA2, FLVCR1, LTAP1, NCOA1, CAPNS1, TRAPPC12, UGGT2, RPN2, SPATA17, FTH1, NDUFS1, NCOA2, MED13L, IGFBP4, PDE10A, NUFIP2, SLC25A43, NHS, FANCL, CMSS1,
WAC, GALNT10, OGA, HSP90B1, IPO7, HECTD1, ZFAND6, SEMA3C, ZNF638, C5, RPL28, CERS6, ERC1, BCLAF1, BICD1, UGGT1, EML4, LRPPRC, FLNB, HNRNPF, RAI14, IRS2, GRN, HEATR5B, ATRN,
VIM, RHOBTB1, ABCC4, NRP1, MORF4L1, TENT2, ARHGEF3, AHCTF1, ACBD5, MDN1, CDC42BPB, DYNC1H1, AVPI1, SLC22A3, FMNL2, AKAP9, ATXN3, TNPO1, CRIM1, GMDS, SPTBN1, FN1, FAM168A, ABCC3, USP53,
MPP3, HIBCH, ALDH1A1, PDS5A, GOLGB1, POM121, ARL15, PCDH9, CELF1, MRPL13, UNC13A, PCSK6, LRIF1, PTP4A1, GALNT15, PLIN4, LRBA, NPAS2, GPATCH8, SH3D19, PTPRA, RBM6, SLC7A1, CYP24A1, BIRC6,
NDUFB9, PHC3, YWHAQ, GPHN, TTBK2, SLTM, KDM1A, PMEPA1, LSM12, MAP3K2, PLD5, SSR2, FRAS1, R3HDM1, TACC2, THADA, IGF1R, ENOSF1, LTBR, TRIP12, SIK2, TNRC6B, CYBA, TTC3, SRGAP1,
PTBP3, SEMA4B, SLC35F3, GLG1, RPS14, RPS6KB1, ATXN1, EIF5B, CCDC92, TOB1, TM4SF1, TGOLN2, PTPRM, MTUS1, EDARADD, RPL23A, RORA, ATP1A4, MAP4K3, PDIA4, ABTB2, PAFAH1B1, TTLL6, TFPI, CUX1,
RBM41, DIP2B, PTK2, YWHAB, IGFBP3, H3-3B, RHPN2, STK24, ARL6IP6, SIN3A, DSPP, ADGRG6, ITGB5, EEF2, ZNF766, SLC35F5, ARHGAP26, LARP1, ZSWIM6, UBE2B, NRIP1, SMC1A, EIF3E, ZSWIM7, MYO18A,
SLC23A1, B4GALT1, ETHE1, RHOQ, UNC13B, FAF1, RREB1, PCBP2, FAM107B, RPS8, DIAPH3, TM4SF4, RARRES1, PLAUR, TKT, TRPC4AP, TASOR2, ZRANB3, N4BP2L2, SMARCA1, SETD5, ITGA3, ANKRD44, CRLF3
